Gene list: naphazoline-1466
Species: Homo sapiens
Database: Harmonizome dataset CMAP Signatures of Differentially Expressed Genes for Small Molecules
Set type: small molecule perturbation
Association: gene-small molecule associations by differential expression of gene following small molecule perturbation
Measurement: gene expression by microarray

Increased expression (99):
ABCA2, ABCB6, AGPAT3, AHI1, AHSG, AK2, AMPD3, ATN1, BIN1, BMP15, CABP2, CD1E, CD248, CD58, CD82, CDC42, CDKN1C, CDKN2A, CLSPN, CORO7, CPB2, CPNE7, CRMP1, DAPK3, DENND4A,
DLL3, DNAI4, DNAJA4, DOCK6, DYRK2, EHMT2, EPHB1, ERCC2, EZR, FCMR, FH, GOSR2, GPRASP1, GRAMD1C, HAAO, HLA-DMA, HOXC10, HP, IGKV3-20, KRT17, LAX1, LMAN1L, LTBP1, LY86, MAFF,
MAP2K5, MBD1, MICAL1, MICOS10P1, MIIP, MIR9-1HG, MNMIP1, NECTIN1, NIPAL2, OAS2, OGA, PGR, PLCD1, PLEKHF1, PLIN2, PLK3, POU2F2, PTDSS2, PTGS1, RALGPS2, RASIP1, RPS3A, RTEL1, RUNX1, SHFL,
SLC4A4, SNHG14, SNX1, SOX15, SPDEF, SPRY2, ST3GAL5, STRN, STX1A, TCP10L3, TMEM158, TMEM259, TMOD1, TRAPPC14, TRIL, TRIM14, TTC28, TTC9, UBXN1, VAMP2, VIM, ZFP36L2, ZNF134, ZNF506

Decreased expression (100):
ABHD17B, ACAD10, ADTRP, ALKBH4, ANKZF1, ARRB1, BAHD1, BMAL2, BRAF, CAMTA1, CIC, CNNM1, CORO1A, CSTA, DGAT1, DYRK3, EAF2, EPPK1, ERCC4, ERO1A, ETAA1, FAAP24, FAIM, FANCE, FLRT3,
GAN, GJA1, GNA13, GNG4, HAUS6, HLA-J, HSD17B11, IDI2-AS1, IFT22, IGFBP6, IL4R, INCENP, INPP5E, IPO8, KLK5, KREMEN2, LNPEP, MAP3K2, MC1R, METTL16, MORC3, MXD3, MYL5, NFE2L3, NPFFR1,
OSMR, PACS1, PALS2, PCBP4, PCDHA9, PDK1, PLCXD1, PLEKHO2, PMCH, PPP4R3B, PRELID3A, PTK6, PUS7L, RAB32, RAB3D, RBM41, RFTN1, RGS17, RNF126P1, RNF2, RPH3AL, RWDD3, SERPINA5, SGMS1, SLC20A2,
SLC26A2, SLC27A6, SLC4A8, SMPDL3B, SP1, TDRD1, TET3, TLN1, TMA16, TRAIP, TRAPPC11, TSLIG2, TSPAN1, WFDC2, WLS, XRCC3, ZBTB22, ZBTB6, ZNF141, ZNF195, ZNF253, ZNF442, ZNF552, ZNF574, ZNF778
